Organism: Rattus norvegicus
Source: Enrichr library DrugMatrix
Set type: genes differentially expressed in rat or human cells and tissues after a compound
Resource: https://ntp.niehs.nih.gov/drugmatrix/

Up-regulated or higher (302):
Abcb11, Abcb6, Abtb2, Acaa2, Acadl, Acads, Acadvl, Acp3, Acsl4, Acsm2, Adgre5, Adora3, Adra2b, Adtrp, Agt, Aifm1, Akr1a1, Akr7a3, Alb, Ammecr1l, Anapc11, Apoa2, Apoc1, Arl1, Arl6ip5,
Asgr1, Asgr2, Atp5f1d, Atp6v1c1, Atp6v1f, Azgp1, Baat, Babam2, Bckdhb, Bnip3l, Bola1, Bsg, C18h18orf32, C1qa, C5h1orf50, C9, Ca3, Camk1, Ccdc59, Ccl6, Ccs, Cd74, Cdc42, Cdc50a, Cdh17,
Cdo1, CES5, Chac1, Chchd3, Churc1, Cib1, Clk4, Clu, Cmbl, Cmc1, Col18a1, Commd6, Cops4, Cox14, Cpn1, Cpt1a, Crb3, Cstb, Ctsf, Ctsl, Cul3, Cxcl12, Cyp2a2, Cyp2c6, Cyp2e1,
Cyp3a18, Cyp3a23-3a1, Cyp3a9, Cyp4f6, Decr1, Dnaja2, Dnajc24, Dnase1l3, Ebpl, Echdc2, Eef2, Ei24, Eif2s1, Eif2s2, Eif5, Emc3, Enpp3, Ephx1, Ephx2, Erlin1, Etf1, Exosc5, Fabp1, Fabp7, Fahd2a,
Fcgrt, Fcna, Fkbp11, Fmc1, Fmo3, Fndc3a, Ftcd, Fth1, G3bp2, Gchfr, Glyatl2, Grhpr, Grpel1, Gspt1, Gsta2, Gstp1, Gucy1b2, Hadhb, Hao2, Hmga2, Hp, Hsd17b2, Hsd17b6, HSD3B, Inmt,
Isca2, Isyna1, Itm2c, Itpa, Ivd, Kat2b, Lage3, Lamp1, Lamtor2, Lias, Ltap1, Macrod1, Map2k5, Marchf6, Mbl1, Mdh2, Med21, Mgmt, Mrpl16, Mrpl32, Mrpl43, Mrpl53, Mrpl9, Mrps12, Mrps23,
Mrps33, Mrps35, Msrb1, Mtarc2, Nae1, Nap1l4, Naxd, Naxe, Ndufa5, Ndufb8, Ndufs7, Nedd8, Net1, Nfe2l2, Nipsnap3a, Nme2, Nob1, Nr1h3, Nrep, Ntmt1, Nudt16l1, Oas1k, Orm1, Osgin1, Papss2,
Pbld1, Pck1, Pdcd6ip, Pfdn1, Pfdn5, Pfkfb1, Pgm2, Plekhb1, Polr2i, Popdc2, Ppa1, Ppie, Ppp1ca, Proc, Prpsap2, Psma2, Psma4, Psma5, Psmb3, Psmb4, Psmb7, Psmc2, Psmc4, Psmd2, Psmd3,
Psme1, Puf60, Pxmp4, Qprt, Rab11a, Rab29, Rbks, Rbp1, Rcl1, Reep6, Rfc1, RGD1563521, Rnf19a, Rpl10, Rpl10a, Rpl12, Rpl32, Rpl35a, Rpp14, Rpp25l, Rps10, Rps11, Rps15, Rps17, Rps20,
Rps3a, Rps6, Rpsa, RT1-Da, Sar1b, Sdf2l1, Sdf4, Sds, Selenof, Selenoh, Selenow, Serpina3m, Serpina3n, Sert1, Slc22a1, Slc22a18, Slc22a7, Slc25a30, Slc40a1, Slco2b1, Smad5, Snrnp27, Srrm2, Ssr2, St3gal6,
Stac3, Stard10, Stx5, SULT1C1, Sult1e1, Swi5, Tacr1, Tagln2, Tbca, Tbce, Tfam, Tgoln2, Thap3, Timm10, Timm13, Tmbim6, Tmed7, Tmem176a, Tmem223, Tmem50a, Tmem53, Tpd52l2, Tpsb2, Trappc6a, Trir,
Tspan12, Ttc1, Txn1, Txndc15, Txnl4b, Tyrobp, Ubl3, UGT1A6, Ugt2b15, Uqcc2, Uqcrc2, Urod, Use1, Usp18, Usp3, Usp38, Uxt, Vegfa, Vtn, Washc3, Wbp2, Wdr11, Wdr12, Wfdc2, Xylb,
Yipf1, Yrdc

Down-regulated or lower (298):
Pgk1 Acta2 Hmgn1 Ldhal1 Snw1 Ctdsp1 Acsl1 Ran Fbp1 Arap1 Tfrc Pgrmc2 Nit1 Cebpa LOC685548 Timm8a1 Rnase4 Mtch2 Sub1 Itih4 Pnp Ttn RGD1309362 C3 Kmo
Pkdcc Amacr Cggbp1 Dynlt3 Slc39a8 Sephs2 Atp5f1a Snrnp25 Itih3 Banf1 Etfb Aadat Prodh1 C4bpb Stbd1 Mgat4b Pcbp1 Pon1 Lipc Slc27a2 Atp5mc3 Pah LOC120102456 Gbe1 Kank1
Tmem205 Hnrnpk Slc38a3 Tmed9 Fetub Rab17 Selenop Wbp1l Creg1 Adhfe1 Echdc1 Aox1 Hspa8 C1s Mvk Clp1 Clpx Nlgn2 Sypl1 Acss2 Tardbp Osbpl9 Rbbp7 Hrg RGD1564906
Hadh Nsdhl Lsr Dstn Hsd17b12 Ccdc47 Cpb2 Apcs Klf15 Sec23b Atp1b1 Apoa1 Serpina3c Zc3h15-ps3 Plg Maob Cyp51 Cyp2c11 Upb1 Pdia4 Mvd Sdc2 Ebp Ppp1r3c Pgam1
Atp6ap2 Trnt1 Nop9 Uqcrh Gck Msmo1 Pecr Sc5d Snx3 Fads1 Hibadh Ethe1 Nherf1 Tubb4b Gda Mtarc1 Nptxr Srd5a1 Psmg1 Hspe1 Plpp3 Gclc Rarres2 Myh9 Dgat2
Me1 Tmem150a Cyp2c22 Micos10 Napa Ugp2 Nnt Cycs Nme1 Copz1 Fmo5 Pabir1 Phb2 C4bpa Serping1 Sqor Sdhb Prodh2 Plaa Rida Rpl39 Rps19 Tat Avpr1a Amfr
Cd302 Rab38 Calm2 Fgb Ppp2r1b Arf4 Usf2 Gstm1 Gsta3 Pgrmc1 Cops9 Adss2 Mat1a Sparc Igfbp3 Serpind1 Idi1 G0s2 Calm3 Manf Comt Cbs Pttg1ip Sult2a1 Spp2 Gckr
Ybx1 Eif4a1 Nqo1 Tmem97 Adh1c RGD1565157 P4hb Tram1 Pklr Mal2 Vkorc1 Sdcbp Dmgdh Hmgcs1 LOC120101643 Sumo3 Aldh3a2 F10 Sult1a1 Ppif Echs1 Sod1 Selenbp1 Ctsc Pmvk
Bcap31 Rpl23 Bkgd Otc Cd14 Slc2a2 Acox2 Col4a1 Tst Apoe Slc37a4 Icam1 Tmed2 Urah Furin Smpd1 Tmem254 Cox7b Cyp1a2 Ahcy Tmem183a Cox5a Smim14 Mgat3 Cxxc5
Ang RGD1565889 Cyp7a1 Ces1c Pts Vdac2 Serp1 Ergic1 Bri3 Gc Glod5 Acly Sec63 Cp Sptbn1 Eif4g2 Tsc22d1 Rbis Rps8 Tm4sf4 Tsku Sdhd Hspa5 Esd Il33
Tsc22d3 Rnf5 Gnmt Rdh7 Fam120a Eci3 Copa Uox G6pc1 Ubqln1 Gls2 Pacc1 Acox1 Akr1c14 Chpt1 Fasn Pex5 Lypla1 Npc2 Golga7 Insig2 Cth Anpep Ak3 Dhtkd1
Nupr1 Atp5mc2 RGD1561181 Ndufs2 Ldha Gamt Dpyd Pdia5 Cyb5a Mrpl27 Dhrs3 Kdelr2 Tpt1 Pigr Gys2 Il6r Lrpprc Sccpdh Akr1d1 Hsbp1 Fads2 Carhsp1

Set: Ethisterone-1500 mg/kg in CMC-Rat-Liver-3d
